Organism: Homo sapiens
Source: Enrichr library LINCS L1000 Chem Pert
Set type: genes differentially expressed after treatment with a drug or compound
Resource: https://clue.io/

Up-regulated or higher (23):
ADCY9, HIF1A, DICER1, ADA, CNPY2, AURKA, ABCC6, CRELD2, CLN8, RALBP1, TNFRSF25, FCGR2C, ADSL, KRT84, CHMP1B, IFNA2, DOCK5, EPB41L1, CD47, AAGAB, ALDH1A2, LILRA6, ALDH3B1

Down-regulated or lower (20):
- AGER (advanced glycosylation end-product specific receptor)
- APEH (acylaminoacyl-peptide hydrolase)
- APRT (adenine phosphoribosyltransferase)
- ASAH1 (N-acylsphingosine amidohydrolase 1)
- ASPH (aspartate beta-hydroxylase)
- ATP9A (ATPase phospholipid transporting 9A)
- CCDC40 (coiled-coil domain 40 molecular ruler complex subunit)
- CDC42 (cell division cycle 42)
- DCPS (decapping enzyme, scavenger)
- HNRNPH2 (heterogeneous nuclear ribonucleoprotein H2)
- LINC01565 (long independently transcribed non-coding RNA 1565)
- LYRM1 (LYR motif containing 1)
- MICALL1 (MICAL like 1)
- NOSIP (nitric oxide synthase interacting protein)
- PGRMC1 (progesterone receptor membrane component 1)
- RAB31 (RAB31, member RAS oncogene family)
- RETREG2 (reticulophagy regulator family member 2)
- SEC61A2 (SEC61 translocon subunit alpha 2)
- SKIC2 (SKI2 subunit of superkiller complex)
- TAF6 (TATA-box binding protein associated factor 6)

Gene list: CPC002 VCAP 6H-remoxipride hydrochloride-10.0
